Organism: Mus musculus
Source: Enrichr library Gene Perturbations from GEO
Set type: genes differentially expressed after knockdown, knockout, mutation or overexpression of the named gene
Resource: http://www.ncbi.nlm.nih.gov/geo/

Up-regulated or higher (289):
Bzw2, Ache, Kdelr1, Ahnak, Calm2, Lamp1, Rpl22l1, Vasp, Psap, Ap1s1, Rars1, Dpf2, Rpl3, Gnai2, Ctdsp2, Sun2, Rbfox2, Ywhah, Lmna, Psmd6, Tmem119, Col5a1, C1qc, Ldha, Cog6,
Stim1, Tpm2, App, Vkorc1, Anxa2, Mef2d, Anxa5, S100a4, Epn1, Gm6570, Pkig, Prkar1a, Eef1a2, Col1a1, Anapc5, Msn, Hcfc1r1, Ptov1, Myom2, Alas1, Aimp2, Elob, Cst3, Snrpb, Rtn4,
Nrep, Capza2, Tuba1c, Coq10a, Ndufv1, Tmsb10, Spp1, Gpi1, Atp5f1e, Mff, Vps4a, Ank1, Reep5, Ndufs1, Sdhc, Mt2, Nop10, Gorasp2, Sdha, Tef, Cav3, Hspb8, Cd63, Get3, Smpd1,
Capns1, H2-Aa, Grina, Serpinh1, Dnaaf10, Tln1, Arl6ip5, Vps37c, C1qa, Ndufa9, Ctsd, Ca3, Pvalb, Eef1a1, Ctsb, Gpd1, Snx3, Bnip3, Camk2b, Rdx, Lyz2, Actc1, Actb, Cox7c, Wbp1,
Hif1a, Nipsnap2, Mlf2, Bin1, Chchd10, Erh, Sgca, Pdha1, Zfand6, Txn2, 2310061I04Rik, Mt1, Psmb5, Ctss, Cltc, Rplp0, Trak1, Ptp4a1, Itm2a, Ubb, Myl4, Tmem160, 2210419D22Rik, Irak1, Ndufc1,
Col3a1, Col4a1, Mef2c, Nudt3, Timm13, Ogdh, Agl, Cdk2ap1, Uqcrc1, Mrfap1, Cd74, Actr3, Tspo, Atp5mj, Stbd1, Plp2, Ptp4a2, Csde1, Nek7, Postn, Nfic, Ppdpf, Selenot, Col5a2, Col4a2,
Smyd1, Psmc6, Vbp1, Rabac1, Ndufs5, Srpra, Myod1, Aplp2, Lgals3, Ppp3r1, Rbm3, Ubl5, Slc37a4, Usp2, Actg1, S100a6, Hspb2, H19, Lmo7, Rtn2, Macf1, Akt1s1, Ptma, Dynll1, Sspn,
Prss23, H1f2, Rab18, Gpc1, Serping1, Srsf5, Mpp1, Sypl2, Atp6v0e2, Itm2b, Slc12a2, Anxa11, Ftl1-ps2, Sypl1, Art1, Arpc2, Morf4l2, Bgn, Pgam2, Eno3, Gm3724, Angptl2, Hint1, Gapdh, Txn1,
Rps2, Mdh2, Gadd45a, Pdk4, Capn1, Sparc, Cpe, Stmp1, Col6a3, Pkm, H2-Q7, Igf2, Ssr3, Rcan1, Gys1, Emp1, Jund, Map1lc3a, Atp6v1g1, Hibadh, Phka1, Snu13, Nfix, Napa, Mrpl18,
Eif2s3x, Bhlhe40, Atp6v0c, Casq1, Oaz2, Peg3, Syngr2, Brk1, Tuba1b, Rhoq, Arf1, Phlda3, Gpam, Eif1b, Akr1a1, Ankrd1, Tnni1, Myadm, Uba2, Rac1, Amot, Serpinb6a, Gstp1, Msrb1, Lgals1,
Tuba1a, Acta1, Cebpb, Lum, Serpina3n, Ppp4c, Lamtor4, Rpl34, Ppic, Pgk1, Dvl1, Prnp, Dctn1, Hmgn1, Rpl21, Scn1b, Itgb1, Polr2m, Inppl1, Gabarap, Atp5po, Nutf2, Tpi1, Fastk, GM19558,
Col6a1, Cbfb, Aldoa, Aamp, Azin1, Ybx1, Col15a1, Ifi27, Mbd3, Arl2bp, Pdlim3, Col6a2, Arfgap2, Ly6e

Down-regulated or lower (311):
Tpt1, Aco2, Ociad1, Laptm4a, Rps26, 9530068E07Rik, Mfn1, Frmd8, Nrap, Htra2, Erdr1x, Actn3, Myl1, Rpl10, Tnnc2, Mup3, Psmd9, Rps27a, Rpl14, Aopep, Ndufb10, Entpd4, Rae1, Rap1gap, Dscaml1,
Ephb6, Rpl27a-ps4, Gm15772, Cox5b, Ndufa11, Serpina1e, Micos10, Med22, Uqcrc2, Atp5pb, Mrps7, Pde4dip, Fxyd1, Ptgdr2, Gstm3, Psmg3, H2-T18, Ccnb2, Bud31, Myoz1, Rpl18, Tbc1d10a, Rps18-ps6, Rps10, Inpp4a,
Fmc1, Zfp94, H3c11, Cox8b, Polr2f, LOC100048884, Cd59a, Cystm1, Atf4, Rap1gds1, Kng1, Rnf10, Gcsh, Immp1l, H2ac6, Rps27, Foxl1, Dhrsx, Gm4983, Cdkn2c, Phxr4, Pacsin1, Ndufs6, Ndufb8, Nr1h2,
Psmb3, Tcrg-C, Mup7, Etfa, Hbb-b2, Tspo2, Art3, Ddit4, Pnpla2, Cmbl, Coq9, Ckb, Pcbp2, Vdac3, Uqcrh, Ppa1, Golga4, Ppp1cb, Rps6kb2, Mrps21, Apoc1, Pfkm, Cox7a2, Ifna5, Hpcal4,
Upf2, Plec, Krt36, Mrpl30, Ddx39b, Sod1, Hadhb, Serpinf2, Pdhb, Rpl36, Ryr1, Alb, Rps3a1, Amd2, Acadm, Gm10709, Tnnt3, Timm23, Acyp2, Mylpf, Kdg4, Rngtt, Dnpep, Bloc1s1, Rpl41,
H3c14, Dbi, Atp5mk, Mgst1, Bri3, Cyc1, Rps6, Hes1, Gng5, Tuba8, Kcmf1, Atp2a1, Atp5f1c, Ndufa3, Hba-a1, Hspa8, Suclg1, Serpina1a, Rhoc, Myom1, Fabp3, Psmd1, Atp5f1a, Ldb3, Pycr3,
Abcb4, Ppia, Cox6c, Ctrb1, Ube2b, Pde1b, Prdx3, Stk40, Anxa6, Hdlbp, Rpl7a, Nr1d1, Rpl5, Pttg1, Gm10154, Egln1, Rpl23a, Cox6b1, Mstn, Skp1, Zc3h3, Rsph1, Sar1a, Cyp21a1, Glrx3,
Tmem126a, Cnbp, Tomm5, Ndufb9, Gpr12, Lhb, Ung, Ndufv2, Ckm, Psme4, Inmt, U90926, Socs5, Mup1, Ndufs2, Kif1c, Rps27rt, Cab39, Lpl, Vps51, Mrpl27, Ift88, Fhl1, Jmjd6, Cd24a,
Gyg1, Psmb7, Sdhb, Plbd1, Imp3, Mb, Cops8, Cox18, Uqcrb, Fh1, Myh4, Anapc13, Shkbp1, Etfb, H2bc4, Cox6a2, Ccng1, Sdhd, Rpl10a, Ppp1r3c, Phyh, Pabpc1, Ak1, Ndufb7, Hnrnpa2b1,
Mat2a, Eci1, Adam5, Rpl8, Des, Ptp4a3, Rps3, Mup5, Gm9222, Rpl37a, Pgm2, Rps15a, Sar1b, Myl3, Me1, Ndufab1, Pygm, Or13j1, Gm10221, Myl12a, Uqcrq, Uqcr10, Ndufa8, Park7, Rnf11,
Oc90, Ndufb5, Gh, Rps16-ps2, Tnni2, Gsn, U2af2, Mlycd, Snrpd2, Ankrd2, Efna3, Hba-a2, Pkia, Hcn2, Clip1, Pofut2, Retreg1, Pptc7, Myh1, Gas6, Rpl19, Sem1, Cox7b, Scd1, Flii,
Tmed4, Dnajc15, Rsrp1, Rps23, C79741, Serpina1c, Atp5pf, Adss1, Sft2d1, Marchf6, Hbb-b1, Csrp3, Csf1r-ps, Sprr1b, Copb2, Cyp2e1, Ss18l2, Ckmt2, Eif2b2, Mup4, Ifna2, Cryl1, Apoa1, Acot13, Rack1,
Eci2, Rpl37, Cul3, Cox7a1, Serpina1b, Ly6c1, Nudt4, Ndufa7, Eif1, Pla2g1b, Chchd3

Set: Dmd Deficiency mouse GSE897 sample 909
Study: GSE897
